Organism: Homo sapiens
Source: Harmonizome dataset Tahoe Therapeutics Tahoe 100M Perturbation Atlas
Set type: drug perturbation
Association: gene-drug perturbation associations by differential expression of gene following drug perturbation
Measurement: gene expression by RNA-seq

Increased expression (100):
HSP90AA1, EGFR, ACTG1, TPT1, IER3, HMGA2, RPL3, SEPTIN9, RCOR1, LAMA4, IMMP2L, HSPA8, MYH9, NTSR1, RPS12, SMAD3, ITGA2, AHNAK, H1-4, ABR, RPS6, DSPP, CLIP2, VCL, ATXN1,
EFNB2, RAD51B, SGMS2, PLEC, FHL2, DOCK5, MPRIP, DYNC1H1, LOC112694756, HNRNPA2B1, ZHX2, RPS8, JARID2, RPLP2, FLNA, GATAD2A, SYNE2, LOC102724023, ITGB1, RPS19, PPIA, H1-10, RRM2, FHIT, ZNRF3,
RPLP0, AKAP13, EIF4H, PPP3CA, WWOX, SGPP2, RPL17-C18orf32, MKI67, HDLBP, EPCAM, RPL38, BCAR3, NACA, NUP50, RPL5, YWHAZ, CPOX, RPS24, DCBLD2, RPS11, ACTN4, RPS4X, RPS3, NCEH1, SLC30A10,
RPL23, CMIP, HDAC4, MYH14, H1-2, KLF12, RPL19, RPL4, ZSWIM6, SMYD3, RPL7A, MYO5B, CSNK1A1, ATP2B1, EEF1A1, HNRNPU, MCL1, OSBPL10, RPL37A, APLP2, GAPDH, MPP2, RPLP1, DOCK1, IQCJ-SCHIP1

Decreased expression (100):
- CD55 (CD55 molecule (Cromer blood group))
- GPRC5A (G protein-coupled receptor class C group 5 member A)
- CD36 (CD36 molecule (CD36 blood group))
- PHLDA1 (pleckstrin homology like domain family A member 1)
- LMO7 (LIM domain 7)
- OXR1 (oxidation resistance 1)
- GOLGA4 (golgin A4)
- P4HA1 (prolyl 4-hydroxylase subunit alpha 1)
- PABPC1 (poly(A) binding protein cytoplasmic 1)
- COG5 (component of oligomeric golgi complex 5)
- PPFIBP1 (PPFIB scaffold protein 1)
- TOP1 (DNA topoisomerase I)
- MGAT5 (alpha-1,6-mannosylglycoprotein 6-beta-N-acetylglucosaminyltransferase)
- AREG (amphiregulin)
- FRAS1 (Fraser extracellular matrix complex subunit 1)
- LDHA (lactate dehydrogenase A)
- IGFBP3 (insulin like growth factor binding protein 3)
- PCBP2 (poly(rC) binding protein 2)
- PPP2R2A (protein phosphatase 2 regulatory subunit Balpha)
- BRWD1 (bromodomain and WD repeat domain containing 1)
- RUNX2 (RUNX family transcription factor 2)
- TAF1D (TATA-box binding protein associated factor, RNA polymerase I subunit D)
- SCD (stearoyl-CoA desaturase)
- TXNRD1 (thioredoxin reductase 1)
- EREG (epiregulin)
- NDRG1 (N-myc downstream regulated 1)
- RNF145 (ring finger protein 145)
- PUM2 (pumilio RNA binding family member 2)
- BIRC6 (baculoviral IAP repeat containing 6)
- STRN3 (striatin 3)
- HDAC2 (histone deacetylase 2)
- KMT2C (lysine methyltransferase 2C)
- EIF1 (eukaryotic translation initiation factor 1)
- ESYT2 (extended synaptotagmin 2)
- MARK3 (microtubule affinity regulating kinase 3)
- PNISR (PNN interacting serine and arginine rich protein)
- TNFRSF10B (TNF receptor superfamily member 10b)
- HPGD (15-hydroxyprostaglandin dehydrogenase)
- HSPA5 (heat shock protein family A (Hsp70) member 5)
- PTBP2 (polypyrimidine tract binding protein 2)
- FERMT1 (FERM domain containing kindlin 1)
- FAR1 (fatty acyl-CoA reductase 1)
- KDM6A (lysine demethylase 6A)
- ASNS (asparagine synthetase (glutamine-hydrolyzing))
- PCNX1 (pecanex 1)
- TXNIP (thioredoxin interacting protein)
- KMT2E (lysine methyltransferase 2E (inactive))
- TCF7L2 (transcription factor 7 like 2)
- NEK7 (NIMA related kinase 7)
- FAM3C (FAM3 metabolism regulating signaling molecule C)
- PHIP (PHIP subunit of CUL4-Ring ligase complex)
- SRP54 (signal recognition particle 54)
- MAP4K5 (mitogen-activated protein kinase kinase kinase kinase 5)
- UBC (ubiquitin C)
- OSBPL3 (oxysterol binding protein like 3)
- NFXL1 (nuclear transcription factor, X-box binding like 1)
- GSK3B (glycogen synthase kinase 3 beta)
- ESRP1 (epithelial splicing regulatory protein 1)
- NR4A1 (nuclear receptor subfamily 4 group A member 1)
- YTHDC1 (YTH N6-methyladenosine RNA binding protein C1)
- CTDSPL (CTD small phosphatase like)
- NEMF (nuclear export mediator factor)
- NCOR1 (nuclear receptor corepressor 1)
- RNF43 (ring finger protein 43)
- PERP (p53 apoptosis effector related to PMP22)
- SREK1 (splicing regulatory glutamic acid and lysine rich protein 1)
- RAB6A (RAB6A, member RAS oncogene family)
- NPM1 (nucleophosmin 1)
- WDR43 (WD repeat domain 43)
- USP3 (ubiquitin specific peptidase 3)
- GARS1 (glycyl-tRNA synthetase 1)
- MBNL1 (muscleblind like splicing regulator 1)
- PDLIM5 (PDZ and LIM domain 5)
- SERINC5 (serine incorporator 5)
- VMP1 (vacuole membrane protein 1)
- ARL6IP1 (ARL6 interacting reticulophagy regulator 1)
- RBM39 (RNA binding motif protein 39)
- NAMPT (nicotinamide phosphoribosyltransferase)
- CEP152 (centrosomal protein 152)
- SLC7A11 (solute carrier family 7 member 11)
- RBPJ (recombination signal binding protein for immunoglobulin kappa J region)
- ANKRD28 (ankyrin repeat domain 28)
- MDM2 (MDM2 proto-oncogene)
- HMGA1 (high mobility group AT-hook 1)
- HIBADH (3-hydroxyisobutyrate dehydrogenase)
- SLC38A1 (solute carrier family 38 member 1)
- PTPN12 (protein tyrosine phosphatase non-receptor type 12)
- ZNF292 (zinc finger protein 292)
- PAN3 (poly(A) specific ribonuclease subunit PAN3)
- MATR3 (matrin 3)
- ANLN (anillin, actin binding protein)
- GDF15 (growth differentiation factor 15)
- USP24 (ubiquitin specific peptidase 24)
- NBAS (NBAS subunit of NRZ tethering complex)
- ZMYM2 (zinc finger MYM-type containing 2)
- PIK3C2A (phosphatidylinositol-4-phosphate 3-kinase catalytic subunit type 2 alpha)
- SLMAP (sarcolemma associated protein)
- TCERG1 (transcription elongation regulator 1)
- RPS6KA5 (ribosomal protein S6 kinase A5)
- ITPRID2 (ITPR interacting domain containing 2)

Set: Lidocaine (hydrochloride)_SW48
Lidocaine (hydrochloride) perturbation in SW48 cell line (Tahoe Therapeutics)
